Organism: Homo sapiens
Source: Harmonizome dataset CMAP Signatures of Differentially Expressed Genes for Small Molecules
Set type: small molecule perturbation
Association: gene-small molecule associations by differential expression of gene following small molecule perturbation
Measurement: gene expression by microarray

Increased expression (97):
ABCB9, ADAMTS12, ADORA3, AGFG2, APBB2, ASAP3, ATOSB, BAIAP3, C8B, CALD1, CASP10, CCDC28B, CD207, CD28, CIITA, COL10A1, COL1A1, CPED1, CPSF1, CUX2, CXCR6, CYP2A6, CYP2A7, DGCR8, DOK4,
ECEL1, ERCC4, FAM76A, FBLN1, FGF4, FN1, FUT7, GAD2, GATA2, GK2, GREB1, H1-4, HFE, HNF1B, IGLL3P, IMPG2, INE1, INO80D, KRT8, LAG3, LAMP1, LDLR, LOC441601, LTBP2, MAFF,
MALL, MAP2K5, MMP14, MOCS1, MRTFA, MTCL2, NEFM, NELL2, NOX5, NPRL2, NR4A1, NUP188, OAZ3, OGA, ONECUT2, PLK3, PLPBP, PPARA, PTPRCAP, RABGAP1L, RAD52, RND1, RNF43, RPS4Y1, RUNX1,
SAMD4A, SDC2, SFTPC, SHFL, SKIL, SLC34A2, SLC4A7, SOX15, SPTBN5, SUGP1, TAP2, TCF12, TENM4, TPSG1, TRPM1, TTC38, VAPB, VN1R1, XPNPEP1, ZC3H13, ZNF76, ZNF862

Decreased expression (97):
- DRC9 (dynein regulatory complex subunit 9)
- LCP1 (lymphocyte cytosolic protein 1)
- ZNF34 (zinc finger protein 34)
- AP1S1 (adaptor related protein complex 1 subunit sigma 1)
- IMPACT (impact RWD domain protein)
- THRAP3 (thyroid hormone receptor associated protein 3)
- PTCD2 (pentatricopeptide repeat domain 2)
- STX5 (syntaxin 5)
- POMT2 (protein O-mannosyltransferase 2)
- H2AC15 (H2A clustered histone 15)
- VCPIP1 (valosin containing protein interacting protein 1)
- PCF11 (PCF11 cleavage and polyadenylation factor subunit)
- GPRC5D (G protein-coupled receptor class C group 5 member D)
- HDAC11 (histone deacetylase 11)
- RPL23AP32 (ribosomal protein L23a pseudogene 32)
- TWF2 (twinfilin actin binding protein 2)
- SND1-IT1 (SND1 intronic transcript 1)
- MBTD1 (mbt domain containing 1)
- EHMT1 (euchromatic histone lysine methyltransferase 1)
- FEM1C (fem-1 homolog C)
- NOL12 (nucleolar protein 12)
- ACAD10 (acyl-CoA dehydrogenase family member 10)
- UBTD1 (ubiquitin domain containing 1)
- WFDC2 (WAP four-disulfide core domain 2)
- ELOVL4 (ELOVL fatty acid elongase 4)
- RAB5B (RAB5B, member RAS oncogene family)
- RNF208 (ring finger protein 208)
- CYP4F11 (cytochrome P450 family 4 subfamily F member 11)
- MYOZ1 (myozenin 1)
- FOCAD (focadhesin)
- MYO1D (myosin ID)
- HOXA4 (homeobox A4)
- ZNF286A (zinc finger protein 286A)
- ITGA3 (integrin subunit alpha 3)
- EPHA2 (EPH receptor A2)
- RASAL1 (RAS protein activator like 1)
- RGP1 (RGP1 partner of RAB6A GEF complex)
- TEAD3 (TEA domain transcription factor 3)
- MAGI1 (membrane associated guanylate kinase, WW and PDZ domain containing 1)
- GSTM5 (glutathione S-transferase mu 5)
- NFKBIL1 (NFKB inhibitor like 1)
- ABLIM3 (actin binding LIM protein family member 3)
- ROBO3 (roundabout guidance receptor 3)
- ZCCHC24 (zinc finger CCHC-type containing 24)
- DSCAM (DS cell adhesion molecule)
- TRIM66 (tripartite motif containing 66)
- GNAZ (G protein subunit alpha z)
- VPS39 (VPS39 subunit of HOPS complex)
- KIAA0319L (KIAA0319 like)
- CAMK1 (calcium/calmodulin dependent protein kinase I)
- ODAD2 (outer dynein arm docking complex subunit 2)
- PCDHA6 (protocadherin alpha 6)
- CDK3 (cyclin dependent kinase 3)
- INF2 (inverted formin 2)
- IRF2 (interferon regulatory factor 2)
- SNHG3 (small nucleolar RNA host gene 3)
- KREMEN2 (kringle containing transmembrane protein 2)
- MTERF1 (mitochondrial transcription termination factor 1)
- PDK1 (pyruvate dehydrogenase kinase 1)
- C3 (complement C3)
- BMP4 (bone morphogenetic protein 4)
- WDR62 (WD repeat domain 62)
- PAIP2B (poly(A) binding protein interacting protein 2B)
- ARC (activity regulated cytoskeleton associated protein)
- CIC (capicua transcriptional repressor)
- H2BC11 (H2B clustered histone 11)
- PHEX (phosphate regulating endopeptidase X-linked)
- CSF1R (colony stimulating factor 1 receptor)
- TLR5 (toll like receptor 5)
- NPIPB15 (nuclear pore complex interacting protein family member B15)
- CEL (carboxyl ester lipase)
- TTLL1 (TTL family tubulin polyglutamylase complex subunit L1)
- A4GALT (alpha 1,4-galactosyltransferase (P1PK blood group))
- ZIC3 (Zic family zinc finger 3)
- DTX2 (deltex E3 ubiquitin ligase 2)
- ZNF668 (zinc finger protein 668)
- PRODH (proline dehydrogenase 1)
- RAD54L2 (RAD54 like 2)
- MRM1 (mitochondrial rRNA methyltransferase 1)
- INPP1 (inositol polyphosphate-1-phosphatase)
- POLL (DNA polymerase lambda)
- FSTL3 (follistatin like 3)
- C5AR2 (complement C5a receptor 2)
- KRT15 (keratin 15)
- MTARC1 (mitochondrial amidoxime reducing component 1)
- CDK18 (cyclin dependent kinase 18)
- SCUBE2 (signal peptide, CUB domain and EGF like domain containing 2)
- DSPP (dentin sialophosphoprotein)
- GMIP (GEM interacting protein)
- SIPA1 (signal-induced proliferation-associated 1)
- PNPLA6 (patatin like domain 6, lysophospholipase)
- HIVEP3 (HIVEP zinc finger 3)
- RPGRIP1L (RPGRIP1 like)
- R3HCC1L (R3H domain and coiled-coil containing 1 like)
- WDCP (WD repeat and coiled coil containing)
- KLF3 (KLF transcription factor 3)
- KDM5C (lysine demethylase 5C)

Gene set: cefotaxime-2235
